SA-1920942
Homo sapiens, Enrichr library LINCS L1000 Chem Pert Consensus Sigs

Set type: genes differentially expressed after treatment with a drug or compound
Resource: https://maayanlab.cloud/sigcom-lincs/#/Download

Up-regulated or higher (246):
AADAC, ABCC2, ADGRG6, ADH1B, ADI1, AFF1, AFM, AGPAT5, AHSG, AKR1B10, ALB, ALDH1A1, AMBP, AMPH, ANGPTL3, ANXA1, AOX1, APOC2, APOH, AQP3, ARG2, ARHGEF3, ASCL1, ATP1B3, ATP6V0E2,
BCAT1, BCHE, BID, BLNK, C1RL, C1S, C4BPA, C5, C9, CD9, CDC25B, CDC42, CDKN2A, CDO1, CFH, CFHR4, CFI, CHCHD2, CHI3L1, CLCA2, CLDN1, CLU, COL21A1, COL4A5, COX7B,
CP, CPB2, CPS1, CREM, CRP, CSPG5, CSTA, CTH, CTNNA2, CTNND2, CWC25, CXADR, CXCL12, CXCL5, CXCL8, CYP24A1, CYP2C8, DBI, DEFB1, DIO1, DIRAS3, DKK1, DKK3, DLK1, DNM3,
EIF5A, ERF, ETNK1, ETV5, F13B, F2, F9, FABP5, FAM171A1, FEZ1, FGA, FGB, FGG, FGL1, FKBP11, G3BP1, GAP43, GGH, GLDC, GNAS, GNMT, GPC1, GPM6B, GRB14, HLF,
HP, HPD, HPR, HSD17B12, HYOU1, IFITM1, IFITM2, IFITM3, IGFBP1, IGFBP2, IL1RN, IMP3, IRF6, ISG20, ITIH2, ITIH3, JCHAIN, KIT, KLRB1, KRT13, KRT14, KRT15, KRT16, KRT5, KRT6A,
KYNU, LAPTM4B, LASP1, LBP, LDB2, LDHB, LECT2, LEPR, LMO4, LRIG1, LRRN3, LTF, LUM, MAGED1, MAL, MBL2, MCOLN1, MEOX2, MFSD1, MLF2, MMP16, MOXD1, MPDZ, MSMB, MT1E,
MT1F, MT1G, MT1H, MT1HL1, MT1M, MT1X, MT2A, NAP1L2, NEFH, NNMT, NQO1, NR0B1, NTS, OBSL1, ODC1, ORM1, PAH, PCGF2, PEBP1, PEG3, PFN1, PHLDA1, PIK3R1, PIP4K2B, PLA2G15,
PLK2, PLP1, PLPPR1, PLSCR4, PMP2, PRAME, PRDX1, PROM1, PRPF4, PSAT1, PSMB3, PTCH1, PTP4A1, PTPN13, QDPR, RBP1, REEP5, RNASET2, ROBO1, S100A7, S100A8, S100B, SCRG1, SELENOP, SERPINA3,
SERPINA7, SERPINB3, SERPINB4, SERPINC1, SERPIND1, SFPQ, SFRP1, SGK1, SIK1, SLC16A2, SLC22A1, SLC38A4, SLC6A1, SLPI, SMARCA1, SMC1A, SMC2, SOX11, SPRR3, SPTSSA, SRGN, ST6GAL1, STAT3, STIMATE, SUSD4,
TCIM, TDO2, TF, TFPI, TFR2, TFRC, TM4SF1, TM4SF4, TMEM100, TMEM255A, TMSB15A, TMX4, TPD52L1, TSPAN6, TUBA4A, TXNDC9, UCHL1, UGT2B4, UQCRFS1, VTCN1, WIF1

Down-regulated or lower (247):
ABCC1, ABCG1, ABHD11, ACO2, ACSL1, ADAM9, ADGRF5, ADIRF, AHCYL1, AHNAK, AHR, AIM2, AKR1C3, AKT3, ALOX5, AMOTL2, ANGPTL2, ANK2, ANPEP, AOC1, AP3M2, APOL6, AREG, ARFIP1, ARPP19,
ASB13, BCAS2, BHLHE41, BICD1, BIRC3, C1QA, CA12, CAPN2, CASP1, CCNB1IP1, CCNG2, CD209, CD36, CD84, CDA, CDC42EP3, CDCA4, CDH1, CDH17, CDHR1, CDK5RAP3, CDX1, CEACAM6, CGA, CHD7,
CHMP2A, CHN2, CHST15, CISH, CKB, CLCA1, CLDN3, CLDN4, CLDN8, CLEC7A, COMP, COXFA4L2, CPE, CRYBG1, CRYZL1, CSNK1E, CST6, CTBP2, CTSE, CXCL14, CXCL3, CXCL9, CXCR4, DAAM1, DAB2,
DACH1, DDIT4, DDR2, DGAT1, DNMT1, DPM3, DPYSL2, DYSF, EFNB2, EIF1AY, ENC1, ENO2, ENPEP, EPHB2, EPS8, EPS8L1, EREG, ERG, FAP, FBP1, FCGR2C, FILIP1L, FKBP5, FLT1, FSCN1,
GALC, GALNT12, GAS6, GAS7, GBP2, GJA1, GLB1L2, GPA33, GSE1, GUCA2A, HCFC1R1, HEPH, HLA-DQB1, HMOX1, HPCAL1, HTATIP2, ICA1, ICAM1, IER5, IFT57, IGF1R, IGFBP5, ISLR, KCNN4, KCNQ1,
KCTD12, KDM5D, KLF7, KLF9, KRT20, LGALS2, LIMCH1, LMNA, LUZP1, MAFB, MAP3K5, MAP7, MARCKS, MCTP1, METTL17, MICAL2, MICALL2, MMP9, MSRB2, MXI1, MYH11, MYLIP, NBPF10, NDRG1, NFATC1,
NFKBIE, NKX3-1, NOTCH3, NPR3, NVL, P2RX5, PAN2, PARP2, PCOLCE, PDGFC, PDK3, PDLIM3, PDPK1, PDZK1IP1, PELI1, PFKFB3, PFKP, PHACTR2, PHLDA2, PLAAT3, PLAAT4, PLAU, PLIN2, PLVAP, PLXNB2,
PMEPA1, POSTN, PPM1D, PPT1, PTTG1IP, RAB11FIP1, RASA4, REL, RHOBTB3, RIN3, RNASE1, RNF128, RNF19B, RPA3, RPIA, RPS4Y1, SCNN1A, SDC4, SERPINA1, SKAP2, SLC2A6, SLC37A4, SLC3A1, SLC6A3, SMTN,
SMURF2, SPINK4, SPINT1, SPON1, SPRY2, SSH3, ST18, STAB1, STUB1, STX3, SULF1, SUN1, TACC1, TBC1D16, TES, TFPI2, TKT, TLK2, TLR4, TMEM176A, TMEM176B, TNFAIP2, TNFAIP6, TNNT1, TPBG,
TPSAB1, TPSB2, TRAF5, TRIM44, TSKU, TSPYL5, USH1C, USP12, VCAM1, VEGFA, VPS72, VWF, WEE1, WSB1, ZBTB18, ZC2HC1A, ZDHHC4, ZNF217, ZNF264, ZNF395, ZNF430, ZNF91
